Gene set: CB-25-VR83_1uM
Species: Homo sapiens
Database: Harmonizome dataset NIBR DRUG-seq U2OS MoA Box Gene Expression Profiles
Description: Dose=1uM (Novartis)
Set type: drug perturbation
Association: gene-drug perturbation associations by differential expression of gene following drug perturbation
Measurement: gene expression by RNA-seq

Increased expression (8):
- APRT (adenine phosphoribosyltransferase)
- RPS29 (ribosomal protein S29)
- RPLP2 (ribosomal protein lateral stalk subunit P2)
- ERG28 (ergosterol biosynthesis 28 homolog)
- SCD (stearoyl-CoA desaturase)
- PGP (phosphoglycolate phosphatase)
- UTS2B (urotensin 2B)
- FOXP1 (forkhead box P1)

Decreased expression (10):
- RFWD3 (ring finger and WD repeat domain 3)
- SENP1 (SUMO specific peptidase 1)
- JPT1 (Jupiter microtubule associated homolog 1)
- IFNGR1 (interferon gamma receptor 1)
- NUP107 (nucleoporin 107)
- ASB8 (ankyrin repeat and SOCS box containing 8)
- HSCB (HscB mitochondrial iron-sulfur cluster cochaperone)
- ZNF664 (zinc finger protein 664)
- ADH5 (alcohol dehydrogenase 5 (class III), chi polypeptide)
- CASC3 (CASC3 exon junction complex subunit)
